Organism: Homo sapiens
Source: Harmonizome dataset LINCS L1000 CMAP Signatures of Differentially Expressed Genes for Small Molecules
Set type: small molecule perturbation
Association: gene-small molecule associations by differential expression of gene following small molecule perturbation
Measurement: gene expression by L1000 assay

Increased expression (115):
- 1060P11.3
- ADAMTS1 (ADAM metallopeptidase with thrombospondin type 1 motif 1)
- AIF1 (allograft inflammatory factor 1)
- AKAP8L (A-kinase anchoring protein 8 like)
- ANOS1 (anosmin 1)
- AREG (amphiregulin)
- ARL8B (ARF like GTPase 8B)
- ATF3 (activating transcription factor 3)
- ATP1B1 (ATPase Na+/K+ transporting subunit beta 1)
- BMP2 (bone morphogenetic protein 2)
- C3 (complement C3)
- C5AR1 (complement C5a receptor 1)
- CADM1 (cell adhesion molecule 1)
- CBLB (Cbl proto-oncogene B)
- CCL20 (C-C motif chemokine ligand 20)
- CCN1 (cellular communication network factor 1)
- CCNL1 (cyclin L1)
- CD163 (CD163 molecule)
- CDKN1A (cyclin dependent kinase inhibitor 1A)
- CGA (glycoprotein hormones, alpha polypeptide)
- CLU (clusterin)
- COX17 (cytochrome c oxidase copper chaperone COX17)
- CXCL1 (C-X-C motif chemokine ligand 1)
- CXCL2 (C-X-C motif chemokine ligand 2)
- CXCL3 (C-X-C motif chemokine ligand 3)
- CXCL5 (C-X-C motif chemokine ligand 5)
- CXCL8 (C-X-C motif chemokine ligand 8)
- DUSP1 (dual specificity phosphatase 1)
- EDN1 (endothelin 1)
- EFNA1 (ephrin A1)
- ETS2 (ETS proto-oncogene 2, transcription factor)
- F3 (coagulation factor III, tissue factor)
- FBN2 (fibrillin 2)
- FNDC3B (fibronectin type III domain containing 3B)
- FOSB (FosB proto-oncogene, AP-1 transcription factor subunit)
- FOXF1 (forkhead box F1)
- FST (follistatin)
- GABPB1 (GA binding protein transcription factor subunit beta 1)
- GADD45A (growth arrest and DNA damage inducible alpha)
- GADD45B (growth arrest and DNA damage inducible beta)
- GBP1 (guanylate binding protein 1)
- GLUL (glutamate-ammonia ligase)
- GSTP1 (glutathione S-transferase pi 1)
- H1-2 (H1.2 linker histone, cluster member)
- H2BC5 (H2B clustered histone 5)
- HBEGF (heparin binding EGF like growth factor)
- HCAR3 (hydroxycarboxylic acid receptor 3)
- HNRNPD (heterogeneous nuclear ribonucleoprotein D)
- ICAM1 (intercellular adhesion molecule 1)
- ID4 (inhibitor of DNA binding 4)
- IER3 (immediate early response 3)
- IL1B (interleukin 1 beta)
- IL6 (interleukin 6)
- JUN (Jun proto-oncogene, AP-1 transcription factor subunit)
- KLF6 (KLF transcription factor 6)
- MAFF (MAF bZIP transcription factor F)
- MAP3K8 (mitogen-activated protein kinase kinase kinase 8)
- MIR22HG (MIR22 host gene)
- MMP19 (matrix metallopeptidase 19)
- MMP9 (matrix metallopeptidase 9)
- NACA (nascent polypeptide associated complex subunit alpha)
- NDRG1 (N-myc downstream regulated 1)
- NEAT1 (nuclear paraspeckle assembly transcript 1)
- NEDD9 (neural precursor cell expressed, developmentally down-regulated 9)
- NFKBIA (NFKB inhibitor alpha)
- NINJ1 (ninjurin 1)
- NPC1 (NPC intracellular cholesterol transporter 1)
- NR4A2 (nuclear receptor subfamily 4 group A member 2)
- NR4A3 (nuclear receptor subfamily 4 group A member 3)
- NRG1 (neuregulin 1)
- OPHN1 (oligophrenin 1)
- OXSR1 (oxidative stress responsive kinase 1)
- PAN2 (poly(A) specific ribonuclease subunit PAN2)
- PEG3 (paternally expressed 3)
- PFKFB3 (6-phosphofructo-2-kinase/fructose-2,6-biphosphatase 3)
- PILRB (paired immunoglobin like type 2 receptor beta)
- PLAUR (plasminogen activator, urokinase receptor)
- PLOD2 (procollagen-lysine,2-oxoglutarate 5-dioxygenase 2)
- PLXNB1 (plexin B1)
- PMAIP1 (phorbol-12-myristate-13-acetate-induced protein 1)
- PNISR (PNN interacting serine and arginine rich protein)
- PPIF (peptidylprolyl isomerase F)
- PPP1R15A (protein phosphatase 1 regulatory subunit 15A)
- PTGS2 (prostaglandin-endoperoxide synthase 2)
- PTX3 (pentraxin 3)
- RAB11FIP1 (RAB11 family interacting protein 1)
- RELB (RELB proto-oncogene, NF-kB subunit)
- RGS1 (regulator of G protein signaling 1)
- RGS2 (regulator of G protein signaling 2)
- RPS21 (ribosomal protein S21)
- SAT1 (spermidine/spermine N1-acetyltransferase 1)
- SCD5 (stearoyl-CoA desaturase 5)
- SELE (selectin E)
- SELENOP (selenoprotein P)
- SERPINB2 (serpin family B member 2)
- SIK1 (salt inducible kinase 1)
- SLC19A2 (solute carrier family 19 member 2)
- SLC39A14 (solute carrier family 39 member 14)
- SLC39A8 (solute carrier family 39 member 8)
- SLPI (secretory leukocyte peptidase inhibitor)
- SNHG14 (small nucleolar RNA host gene 14)
- SOD2 (superoxide dismutase 2)
- SRSF5 (serine and arginine rich splicing factor 5)
- THY1 (Thy-1 cell surface antigen)
- TICAM1 (TIR domain containing adaptor molecule 1)
- TIPARP (TCDD inducible poly(ADP-ribose) polymerase)
- TNFAIP2 (TNF alpha induced protein 2)
- TNFAIP3 (TNF alpha induced protein 3)
- TNFRSF10B (TNF receptor superfamily member 10b)
- TNIP1 (TNFAIP3 interacting protein 1)
- TNS3 (tensin 3)
- ZBED2 (zinc finger BED-type containing 2)
- ZC3H12A (zinc finger CCCH-type containing 12A)
- ZFP36 (ZFP36 zinc finger CCCH-type)
- ZNF331 (zinc finger protein 331)

Decreased expression (57):
IMPA2, RBM15B, NES, CACYBP, C14orf132, GAGE3, HOXB7, HSPA8, DUSP22, GAS1, GATA3, IGL, ADO, CCNA2, SYNE3, KRT15, TFAP2C, MYBL1, FZD2, CDC25B, BAG3, YWHAZ, PLEKHF2, HSPA6, KCNS3,
FABP6, UBL4A, RRS1, CGRRF1, ATMIN, RRAGA, HOXC6, CBR3, SLC3A1, GABRP, HOXB2, LGALS3, MTSS1, CEACAM5, HSD17B2, CHAC1, EGR2, HSPH1, PPP1R3C, NETO2, HOXA10, GNG11, TMEM158, NIBAN1, CSTF2T,
HSPA1A, TXNDC9, MAF, SLC24A3, CRYM, DPP4, TRIB2

Set: BRD-K35708212_Strophantine octahydrate_PC3_6.0_h_10.0_um
